Gene set: LY-294002-424
Species: Homo sapiens
Database: Harmonizome dataset CMAP Signatures of Differentially Expressed Genes for Small Molecules
Set type: small molecule perturbation
Association: gene-small molecule associations by differential expression of gene following small molecule perturbation
Measurement: gene expression by microarray

Increased expression (100):
SRF, OSBPL11, MRE11, PKN2, KAZN, ATF6, NPEPL1, AGBL5, ABHD2, E2F1, BRAP, UBQLN4, VEGFB, HLA-G, SFPQ, SRSF1, ARHGEF10, TNPO3, PAQR6, SUGP2, CBFA2T2, INTS14, TAF12, KDM5A, HTR4,
PIK3CA, CD46, HPSE, SDC2, MRPL57, LPP, SORT1, FKBP2, PPM1B, UBE4B, TOR1AIP1, ZNF24, NDRG2, AXIN1, PEX13, AP3D1, TRAPPC14, SPTLC2, AP1S1, SMG7, CDV3, FKBP8, SPN, DCTN2, RHOT2,
COG5, EHMT2, NPRL2, SS18, MED28, RNF126, VRK3, STAT5A, POT1, CDC42EP2, DAPP1, WDR48, L1CAM, TMED5, SIKE1, GNA13, APOC1, BLMH, TOPORS, FXR2, UBL3, PPAN, MVK, ELOB, PLCXD1,
PPP2R2D, SNAPC3, TRAFD1, KDM6B, DXO, VIM, NEMP1, TNS1, PLCB1, TSSC4, ATP7B, TBXT, S100PBP, EHD1, ATG13, MPPE1, KHNYN, ADAP1, TRIM62, PLK4, EMC1, GLMN, RAB23, HSPA4, PDE6D

Decreased expression (98):
- ACBD4 (acyl-CoA binding domain containing 4)
- ACSL5 (acyl-CoA synthetase long chain family member 5)
- ADRA2C (adrenoceptor alpha 2C)
- AEN (apoptosis enhancing nuclease)
- AIPL1 (AIP like 1 HSP90 co-chaperone)
- ALKBH4 (alkB homolog 4, lysine demethylase)
- AQP8 (aquaporin 8)
- ART1 (ADP-ribosyltransferase 1)
- ATXN2 (ataxin 2)
- C1orf159 (chromosome 1 open reading frame 159)
- C2CD5 (C2 calcium dependent domain containing 5)
- C8ORF60
- CALB2 (calbindin 2)
- CCDC25 (coiled-coil domain containing 25)
- CD5 (CD5 molecule)
- CD8A (CD8 subunit alpha)
- CHRNB1 (cholinergic receptor nicotinic beta 1 subunit)
- CIDEB (cell death inducing DFFA like effector b)
- CNGB3 (cyclic nucleotide gated channel subunit beta 3)
- CPB1 (carboxypeptidase B1)
- CPLANE2 (ciliogenesis and planar polarity effector complex subunit 2)
- CRYAB (crystallin alpha B)
- CSN2 (casein beta)
- CTNNBIP1 (catenin beta interacting protein 1)
- CTRB2 (chymotrypsinogen B2)
- CUZD1 (CUB and zona pellucida like domains 1)
- CYP2C19 (cytochrome P450 family 2 subfamily C member 19)
- DAO (D-amino acid oxidase)
- DGKD (diacylglycerol kinase delta)
- DNAJC24 (DnaJ heat shock protein family (Hsp40) member C24)
- ERN2 (endoplasmic reticulum to nucleus signaling 2)
- FGF6 (fibroblast growth factor 6)
- FKTN (fukutin)
- FLJ11710
- FSD1 (fibronectin type III and SPRY domain containing 1)
- GABRA4 (gamma-aminobutyric acid type A receptor subunit alpha4)
- GAST (gastrin)
- GJD2 (gap junction protein delta 2)
- H2AC13 (H2A clustered histone 13)
- HLA-DRB1 (major histocompatibility complex, class II, DR beta 1)
- HSPB7 (heat shock protein family B (small) member 7)
- IL2RG (interleukin 2 receptor subunit gamma)
- INTS12 (integrator complex subunit 12)
- JAM2 (junctional adhesion molecule 2)
- KCNMB3 (potassium calcium-activated channel subfamily M regulatory beta subunit 3)
- KIAA0513 (KIAA0513)
- KRT32 (keratin 32)
- KRTAP1-1 (keratin associated protein 1-1)
- LOC729164
- LONRF3 (LON peptidase N-terminal domain and ring finger 3)
- LY6G6D (lymphocyte antigen 6 family member G6D)
- MAP3K3 (mitogen-activated protein kinase kinase kinase 3)
- MEGF6 (multiple EGF like domains 6)
- MFGE8 (milk fat globule EGF and factor V/VIII domain containing)
- MFSD11 (major facilitator superfamily domain containing 11)
- MYOC (myocilin)
- NEUROD2 (neuronal differentiation 2)
- NEUROG1 (neurogenin 1)
- NPPA (natriuretic peptide A)
- ORC1 (origin recognition complex subunit 1)
- P2RX1 (purinergic receptor P2X 1)
- PARG (poly(ADP-ribose) glycohydrolase)
- PARP16 (poly(ADP-ribose) polymerase family member 16)
- PES1 (pescadillo ribosomal biogenesis factor 1)
- PF4 (platelet factor 4)
- PHKG1 (phosphorylase kinase catalytic subunit gamma 1)
- PLCG2 (phospholipase C gamma 2)
- PLEKHO2 (pleckstrin homology domain containing O2)
- PODXL (podocalyxin like)
- PRAME (PRAME nuclear receptor transcriptional regulator)
- PTTG3P (pituitary tumor-transforming 3, pseudogene)
- PWP2 (PWP2 small subunit processome component)
- RBP1 (retinol binding protein 1)
- RLBP1 (retinaldehyde binding protein 1)
- RNF39 (ring finger protein 39)
- RORC (RAR related orphan receptor C)
- SKAP1 (src kinase associated phosphoprotein 1)
- SLC17A4 (solute carrier family 17 member 4)
- SLC35F2 (solute carrier family 35 member F2)
- SNTA1 (syntrophin alpha 1)
- SOD3 (superoxide dismutase 3)
- SPOUT1 (SPOUT domain containing methyltransferase 1)
- SPX (spexin hormone)
- STIMATE (STIM activating enhancer)
- SULT2B1 (sulfotransferase family 2B member 1)
- SUZ12P1 (SUZ12 pseudogene 1)
- TM4SF5 (transmembrane 4 L six family member 5)
- TMEM204 (transmembrane protein 204)
- TMEM242 (transmembrane protein 242)
- TNNT1 (troponin T1, slow skeletal type)
- USP29 (ubiquitin specific peptidase 29)
- WDR19 (WD repeat domain 19)
- XPC (XPC complex subunit, DNA damage recognition and repair factor)
- ZMYM1 (zinc finger MYM-type containing 1)
- ZNF354A (zinc finger protein 354A)
- ZNF652 (zinc finger protein 652)
- ZNF669 (zinc finger protein 669)
- ZNHIT2 (zinc finger HIT-type containing 2)
